Organism: Homo sapiens
Source: Enrichr library LINCS L1000 Chem Pert
Set type: genes differentially expressed after treatment with a drug or compound
Resource: https://clue.io/

Up-regulated or higher (20):
- NALF2 (NALCN channel auxiliary factor 2)
- AQP7 (aquaporin 7)
- APOA1 (apolipoprotein A1)
- GPAA1 (glycosylphosphatidylinositol anchor attachment 1)
- CDS2 (CDP-diacylglycerol synthase 2)
- ARHGAP33 (Rho GTPase activating protein 33)
- CLEC16A (C-type lectin domain containing 16A)
- MTCL1 (microtubule crosslinking factor 1)
- CYP2A7 (cytochrome P450 family 2 subfamily A member 7)
- DAXX (death domain associated protein)
- LGI1 (leucine rich glioma inactivated 1)
- NPY4R (neuropeptide Y receptor Y4)
- KPNB1 (karyopherin subunit beta 1)
- CD6 (CD6 molecule)
- CLCNKB (chloride voltage-gated channel Kb)
- SNHG20 (small nucleolar RNA host gene 20)
- DNAH3 (dynein axonemal heavy chain 3)
- REEP4 (receptor accessory protein 4)
- ALG12 (ALG12 alpha-1,6-mannosyltransferase)
- SGF29 (SAGA complex associated factor 29)

Down-regulated or lower (16):
- HNRNPL (heterogeneous nuclear ribonucleoprotein L)
- ATP2B2 (ATPase plasma membrane Ca2+ transporting 2)
- ATP2B3 (ATPase plasma membrane Ca2+ transporting 3)
- HMBS (hydroxymethylbilane synthase)
- KIF5C (kinesin family member 5C)
- PPFIBP2 (PPFIB scaffold protein 2)
- CDC14B (cell division cycle 14B)
- CDC27 (cell division cycle 27)
- OGFRL1 (opioid growth factor receptor like 1)
- DLEC1 (DLEC1 cilia and flagella associated protein)
- ITSN1 (intersectin 1)
- BRINP3 (BMP/retinoic acid inducible neural specific 3)
- NTRK2 (neurotrophic receptor tyrosine kinase 2)
- IKBKE (inhibitor of nuclear factor kappa B kinase subunit epsilon)
- H2BC8 (H2B clustered histone 8)
- NAV2 (neuron navigator 2)

Gene set: CPC010 VCAP 24H-beclomethasone-10.0
